Organism: Homo sapiens
Source: Harmonizome dataset NIBR DRUG-seq U2OS MoA Box Gene Expression Profiles
Set type: drug perturbation
Association: gene-drug perturbation associations by differential expression of gene following drug perturbation
Measurement: gene expression by RNA-seq

Increased expression (20):
LGALS1, NDUFB7, CDC20, ECI1, PPDPF, C12orf57, HSPB1, PRDX2, RPS26, RPL28, UBC, UBB, BLVRB, NDUFA11, KRT18, S100A9, PSMC3, NDUFB10, TUBB4B, TIMM8B

Decreased expression (1):
- TMED10 (transmembrane p24 trafficking protein 10)

Set: AE-91-BF25_0.1uM
Dose=0.1uM, Imetit, HRH3 agonist targeting HRH3 (Novartis, 3692)
Link: https://pubchem.ncbi.nlm.nih.gov/compound/3692
